Organism: Homo sapiens
Source: Harmonizome dataset NIBR DRUG-seq U2OS MoA Box Gene Expression Profiles
Set type: drug perturbation
Association: gene-drug perturbation associations by differential expression of gene following drug perturbation
Measurement: gene expression by RNA-seq

Increased expression (33):
- TIMP1 (TIMP metallopeptidase inhibitor 1)
- COX8A (cytochrome c oxidase subunit 8A)
- CIB1 (calcium and integrin binding 1)
- CST3 (cystatin C)
- KRT17 (keratin 17)
- RPL28 (ribosomal protein L28)
- GAPDH (glyceraldehyde-3-phosphate dehydrogenase)
- RPS5 (ribosomal protein S5)
- APRT (adenine phosphoribosyltransferase)
- TMEM147 (transmembrane protein 147)
- RPL18 (ribosomal protein L18)
- SSR4 (signal sequence receptor subunit 4)
- MZT2A (mitotic spindle organizing protein 2A)
- RPL18A (ribosomal protein L18a)
- S100A2 (S100 calcium binding protein A2)
- FES (FES proto-oncogene, tyrosine kinase)
- EIF4EBP1 (eukaryotic translation initiation factor 4E binding protein 1)
- SELENOM (selenoprotein M)
- RHOG (ras homolog family member G)
- RPS15 (ribosomal protein S15)
- HSPB1 (heat shock protein family B (small) member 1)
- C12orf57 (chromosome 12 open reading frame 57)
- RPL37A (ribosomal protein L37a)
- COX5B (cytochrome c oxidase subunit 5B)
- MRPL13 (mitochondrial ribosomal protein L13)
- PYCR1 (pyrroline-5-carboxylate reductase 1)
- RPLP2 (ribosomal protein lateral stalk subunit P2)
- FAAP20 (FA core complex associated protein 20)
- S100A6 (S100 calcium binding protein A6)
- SCAND1 (SCAN domain containing 1)
- COX6B1 (cytochrome c oxidase subunit 6B1)
- VPS28 (VPS28 subunit of ESCRT-I)
- SCO2 (synthesis of cytochrome C oxidase 2)

Decreased expression (139):
CNOT7, MTHFD2, RRM2, RAN, VPS26A, CALM2, OLA1, SGPL1, AKT3, TPT1, ERBIN, MAP1B, HAT1, TSLIG3B, ANLN, SMNDC1, SLC39A14, DHRS2, BIRC5, ELOA, LBR, UGP2, SNRNP27, MSL3, GTF3A,
SH3GLB1, TRA2B, STMN1, PTCD3, DYNLL1, PCLAF, LOX, GLOD4, ARL8A, NPM1, CSE1L, MICAL2, MESD, PPP1CB, U2SURP, NFATC2IP, HMGN3, EIF5, UQCRH, TMEM167A, GPBP1, ZNF185, TERF2IP, ARL6IP1, VTA1,
TMEM123, KLHDC8B, FEN1, RRAS2, PAPOLA, ANXA8L1, COG5, GOLT1A, TAF1D, RPS23, CTPS1, YWHAG, RPL5, RTCB, HOXC10, ANKRD10, SLC25A21, USP34, DNAJB6, PACSIN2, RBM3, SLC2A11, MSMO1, PAFAH1B1, NUDT15,
CLPTM1L, RIPK2, CALCOCO2, RPL36A-HNRNPH2, CMSS1, MEAF6, RHOA, CUL4B, ZKSCAN5, ARMC1, DYNLT3, GART, PRPSAP2, ADNP2, CAMK2D, HNRNPA2B1, TBC1D14, ATP1B3, SAP30L, MIOS, NPTN, ARPC3, PTMA, DNAJA1, CAPN2,
UBE2E1, MUSK, NAP1L1, COG3, EIF4G3, ACTG1, COPA, HAUS2, ZC3H15, MRPS18A, UBE2G1, DARS2, YBX1, PEX19, EIF2D, TEAD1, MRE11, PGRMC1, HERC2, MAGEA11, SLC31A1, TPGS2, TMEM14B, NUF2, GRB10,
GABARAPL2, KIAA0232, ADIPOR1, CDK2AP1, ATP5F1E, S100A10, MORF4L1, DHX36, NDUFB5, ERH, C12orf75, CAPZA1, COG2, SRSF2

Set: BB-89-HE42_10uM
Dose=10uM, 4-(6-bromo-1,3-benzodioxol-5-yl)-3a,4,5,9b-tetrahydro-3H-cyclopenta[c]quinoline, GPER antagonist targeting GPER1 (Novartis, 3136844)
Link: https://pubchem.ncbi.nlm.nih.gov/compound/3136844
